Organism: Homo sapiens
Source: Harmonizome dataset Tahoe Therapeutics Tahoe 100M Perturbation Atlas
Set type: drug perturbation
Association: gene-drug perturbation associations by differential expression of gene following drug perturbation
Measurement: gene expression by RNA-seq

Increased expression (100):
MT2A, PTMA, RPS3, FNDC3B, MSN, IGF2, PKM, ANKRD11, UACA, LRRFIP1, RPL23, RPL37A, VEGFA, AKAP13, SRRM2, POTEF, FLNB, KCNMA1, EEF2, CD44, MYH9, HLA-B, HSPA8, ANKRD36, RPS12,
ERO1A, MAP1B, RPS10, DNER, TMSB10, PLOD2, CALM1, SERPINE2, ENO2, RAD51B, RPS17, SF3B1, PABPC1, HNRNPH1, RPL9, BHLHE40, ENO1, NAMPT, ATXN1, ANGPTL4, AGAP1, ERC1, PDIA6, PNISR, NAV2,
APP, ACTN1, EEF1A1, ATP13A3, EIF4B, AKAP12, BNIP3L, MAP4K4, UBE2D3, RPS27, LDHA, MACF1, JAK1, UBR4, ANKRD37, LOC102724023, SET, LUC7L3, RPL7, SLCO4A1, MAP4K5, P4HB, ZMYND8, RPS21, PRRC2C,
RPL21, ANP32B, CWC15, SEC61A1, RPL8, RACK1, DDB1, ZNF292, FTH1, PABPN1, MPRIP, MARCKS, HILPDA, RPL5, PRR16, DERA, RPL7A, PTPN14, VPS72, ITGA2, EIF4G3, WSB1, TMOD3, ATRX, PSMA7

Decreased expression (100):
GAPDH, TXNRD1, TAF1D, VIM, PHLDB2, CANX, GNAS, DSCAM, ANXA1, ABL2, AHNAK, JMJD1C, ARIH1, NIPBL, ITCH, TAS2R14, LOC112694756, SMC4, SMYD3, BIRC6, OSMR, HNRNPA2B1, COPB1, TTC3, AP3B1,
SPAG9, FMNL2, CRIM1, PNRC1, ATF7IP, RAB1A, SPTAN1, KDM2A, BSG, NFE2L2, HMGB1, HSPA5, EIF1, HSPH1, ANKRD28, NF1, VDAC1, TMEM123, NCAPD2, RPL4, MED13, TUBB, ARHGAP5, DLG1, SETD5,
MORF4L2, WDPCP, EFNA5, YWHAZ, IQGAP1, BRAF, HSP90B1, HMMR, SETX, MBNL1, DHX36, BIRC3, SGO2, SMURF2, ANXA2, TGFBR2, R3HDM1, ZBTB20, RPLP1, SMAD3, ETNK1, RFX7, PICALM, RSF1, NABP1,
PAIP2, ANLN, PARD3, TNPO1, LCORL, RPL27A, RHEB, ATF6, SLC7A11, RAB5A, NLK, CLASP1, JPT1, MKLN1, SLC36A4, NUFIP2, DIP2B, G3BP1, KIAA1328, IPO7, TPT1, CNOT2, RICTOR, BICD1, ATRN

Gene list: Cilostazol_SW 1271
Cilostazol perturbation in SW 1271 cell line (Tahoe Therapeutics)
